AD-89-XG11_10uM
Homo sapiens, Harmonizome dataset NIBR DRUG-seq U2OS MoA Box Gene Expression Profiles

Dose=10uM, Ethyl Beta-Carboline-3-Carboxylate, receptor blocker targeting GABRA1, GABRA2, GABRA3, GABRB3, GABRG2 (Novartis, 105078)

Link: https://pubchem.ncbi.nlm.nih.gov/compound/105078
Set type: drug perturbation
Association: gene-drug perturbation associations by differential expression of gene following drug perturbation
Measurement: gene expression by RNA-seq

Increased expression (1):
RPL37
